BRD-K32885145
Homo sapiens, Harmonizome dataset LINCS L1000 CMAP Chemical Perturbation Consensus Signatures

Set type: small molecule perturbation
Association: gene-small molecule associations by differential expression of gene following small molecule perturbation
Measurement: gene expression by L1000 assay

Decreased expression (1):
GAPDH
